K562_Alendronate sodium trihydrate_100nM_24h
Homo sapiens, Harmonizome dataset Sci-Plex Drug Perturbation Signatures

Alendronate sodium trihydrate 100nM perturbation in K562 cell line at 24h timepoint (Sci-Plex)

Set type: drug perturbation
Association: gene-drug perturbation associations by differential expression of gene following drug perturbation
Measurement: gene expression by RNA-seq

Increased expression (500):
XPO1 FGF13 ZMYND8 STXBP5 GAPDH PRKCA RPLP1 RAD51B PPP1R9B ALDH1A2 ANKRD17 HBG2 ZNF800 HERC4 ENO1 LOC112694756 ELOVL6 LIMS1 FRYL CNOT10 ADGRV1 POLA1 ST3GAL2 NSD2 TLK1
RPS18 SLC25A37 IMMP2L PPP1R12A RICTOR HNRNPR CANX FOXO3 RPLP0 MACF1 LRBA HSPG2 TXN2 ATAD5 DDX56 GABRG3 IPO11 P4HA1 KRT8 FLOT2 HS3ST3A1 TNRC6A SRP72 TUBA1B AVL9
SLCO2B1 INSIG1 YES1 ARHGAP6 DSG2 MKI67 ESRRB HBE1 ZRANB2 C21orf58 HIP1 PTK2B BRIP1 EPB41 SNRNP40 RPL32 IGF2R GATAD2B BABAM2 RHAG CR1L KLHL22 POLE2 VPS72 PRR11
GOLGB1 SNAP29 RPL15 RORA RABEP1 RTN3 SPTLC2 NAA50 RPS3 PKN1 FTH1 RBM25 BRCA2 KANSL1 HLCS KHSRP RPS23 DTL RPS12 MAP4 UBB MSI2 MRPL37 CD63 STEAP1B
EXOC4 SFTPA2 LARP1 PPARGC1B BTBD7 CSNK1D RPL12 MLXIP CAND1 HM13 RPL30 HCFC1 CNTNAP2 EZR SSR1 ANO10 KPNA4 ESYT2 RPL18 NUDT3 RFWD3 POLE CENPE TKT RAB31
POU6F2 NUMB TFPI RAI1 USP9X U2SURP CHCHD3 TPM4 PDIA3 PAN3 LRP5 PCDH9 NECTIN2 NDUFV3 SPIDR SCD AIG1 ZGRF1 ZYG11B NR3C1 FBXO42 MAPKAP1 TTF1 MYO1F SRBD1
ASPM KDELR1 ABHD12 SMG1 PHIP H1-10 SACK1A PHF14 TTLL10 BAIAP2L1 NSMCE2 IFNAR1 HDAC1 PRRC2C WDHD1 BRD4 BRCA1 TMEM232 ERGIC3 SMARCC2 ERC1 SFMBT2 HERC2 AHI1 MSN
FANCA CBFB DCAKD PPHLN1 OXSR1 LRIF1 CMBL PHKB NUP153 DCAF16 RPLP2 PI4KA MFGE8 ATP2B1 POTEF DDX6 H1-2 LONRF2 PRKDC COX8A DYM OGA KLHL20 CUL1 FNDC3B
CTSC MYO18A ACIN1 PHF12 UBE2K SEPTIN6 AQR YWHAG VDAC2 YWHAB SLC12A2 ANKRD10 DMD SLC6A8 HMGCS1 PICALM HBG1 FOXJ3 KIF13B TMEM135 PIKFYVE RSBN1 RBL1 CLIC1 MRE11
SERF2 RNF24 BMAL2 AKAP10 NDUFS1 CCDC47 NCAPG SPNS1 STIM1 TMED10 SP3 DHRS3 TSEN2 BTNL9 CCDC138 CDC42SE2 PHLPP1 MRPL13 METTL15 KRR1 ERC2 GDE1 MAN2B1 AIMP2 HSP90AB1
MFHAS1 NUFIP2 ITGB3BP MMS22L PRIM1 PRKCB AGGF1 ARHGAP25 SERPINH1 H3-3B KMT2A POU2F1 ICAM4 SNW1 TAF12 BRI3BP TRIM37 RPL10A PABPC1 EIF4B GPATCH2L F11R ARAP3 DNAJB14 ITPR1
SLC2A3 ZMIZ1 ANKRD28 FBXL13 PLP2 GPR137 CDC45 C1RL PUS7 SLC38A5 LMBR1 ADGRE5 FDPS TMEM192 SPTBN2 CHCHD10 CLYBL CLCN3 MND1 RAB14 INTS7 CLNS1A RNF38 WDR43 ZNF251
STON2 RPL28 IREB2 SLC35E1 RAD21 DENND5A ATP1B3 FAM78A SLC35A4 LRRC8B SUPT16H DCAF7 HNRNPLL SMC4 COTL1 REPS1 IFNGR1 FAM222B MOB1B CD44 ZNF33A ATP5MC3 SRRM1 EVI5 ILF3
BCLAF1 PHF21A KIAA1328 IST1 NDUFB11 STK26 CORO1C YWHAE GALNT10 NR2F2 SLC30A9 HNRNPUL1 BCAT1 YTHDF3 ATF6 TMBIM6 SUPT5H RERE CEP104 PPP6R3 EIF3H SDF4 LDB2 TNFRSF10B ZNF623
CST3 SNRPA TACC1 ICMT PRELID2 RCOR1 IL10RB CDK5RAP2 PIM2 SEL1L3 PA2G4 MYCBP2 ZNF100 RNFT2 SLC4A2 NUP155 USP45 ARHGEF3 RPL4 RPS11 DUT ACVR2B NCKIPSD EDC3 TMOD1
RPS21 BLM FER PUM1 LYPLA1 KDELR2 TMOD3 CDH12 ARFGEF2 MARCHF7 RCSD1 POLR2A TXNIP IGF1 ZNF638 TTF2 AURKB HECTD1 ZNF518B EXOC6 NR2C2 NSD3 AK1 HSP90AA1 EXO1
ELP2 SFXN1 AXIN1 EDARADD SLC39A8 SOCS4 PPP2R5C RNF145 CALR PTH2R GSTP1 MAST2 CNOT2 EIF3I RASSF3 GTF2A2 COG4 NUP98 SDHB SRSF10 MAP3K2 HSDL2 URM1 BCL2L13 HMBOX1
LAPTM4B HNRNPA3 MUC1 COA1 SNAP23 CKAP2 CADM2 SEMA4D COX7A2 ERBIN WDFY3 ARRDC3 HMGN1 STMN3 UGGT1 HDLBP CENPF EIF2AK1 HOOK2 C19orf12 HNRNPK PAIP2 TCFL5 ITGA5 DNAJC13
LETMD1 RRP7A BAZ1B TPGS2 ATXN7L1 DENND1A MTX2 FERMT3 FAM120B ZNF282 SCLT1 CREM MRPS27 POLA2 TNIP1 TOR1AIP2 DDX55 DHRS7B AFG2B SLC39A6 EIF3K UFD1 MEGF9 RBMX MTMR9
LRRC28 UBE2E1 EMP3 EIF2AK2 ZC3H7A PIH1D1 CREB1 MICAL2 SETX TAPBP WDR82 RPS28 SLC35F2 LBR ARTN RAB4A CSDE1 CEP152 CCDC9 USP37 USP47 PAFAH1B1 GGNBP2 ITGA2B CAND2

Decreased expression (500):
SND1, ARL15, SMYD3, ABL1, SEC31A, FHIT, RABGAP1L, KMT2C, ANTXR2, AGAP1, LTBP1, ANK3, SMCHD1, EIF4G1, MED13L, DIP2B, NFATC3, TOP1, TUT4, SRPK2, ASH1L, TPX2, MBNL2, CCNY, GNPDA1,
NUP205, DDX46, COG5, TRIM24, CUX1, MEIS2, MCU, MAPK1, ZFAND3, MBOAT2, SETD2, FAM171A1, ACACA, JARID2, GSK3B, KCNQ5, PDSS2, CEP85L, GNAQ, ELOVL5, TBC1D5, ASPH, CRADD, DLG1, TNPO2,
SGMS1, AP2A1, HNRNPF, PPM1E, TTC27, GFOD1, DSTYK, SREBF2, ERI3, GAB2, VPS13B, SF3A3, ARID1B, KDM2A, KCTD20, HERC1, RAB7A, DLGAP3, CYRIB, MAP3K5, PHACTR4, GMDS, GTF2I, RAB10, RFX3,
UBE2H, BAZ1A, TPST2, RHEB, CNKSR3, ARRB1, RNF168, PDE3B, WAC, CAB39, EYA3, GATAD2A, R3HDM2, CEP350, AHCTF1, BAZ2B, USP15, CPED1, KMT2E, SOS1, HIBADH, PPP2R5E, UBE3D, DHDDS, CTDSPL2,
UBE4B, UBR3, SLC38A1, PLCL1, STAG2, SMURF1, BAZ2A, RPAP2, MYO1D, NPTN, ANKRD27, EEA1, CSNK1A1, PIP4K2A, TFDP2, BCAS3, DENND4C, VPS8, GFPT1, GLUL, KDM6A, PUM3, SQLE, CBFA2T3, CHD6,
DNAAF9, COP1, MAP1B, UBA6, RPS6KC1, DST, SLC25A17, PSMA1, ADGRB3, SSBP3, ANKRD11, CDC14A, CBL, TAOK3, IMMT, AGPAT3, AMBRA1, ELOF1, USP24, NCALD, PIAS1, TMCC1, PIP5K1B, LYN, RBM15,
RTN4, ZBTB38, CENPP, GTF2IRD1, PSME4, TMEM131, DYNC1H1, FAR1, RPL22, ARHGAP18, RAB11FIP1, CEP192, NDUFS4, TNRC6B, TEX2, VWDE, REEP3, GALNT2, DGKH, HADHA, TMEM120B, BICRAL, CEP170, RHBDD2, PRKX,
PLEKHB2, MYO16, AAGAB, EPRS1, PRR16, MTDH, SATB2, TTC28, CPEB1, CFH, METAP1, MYO19, XPO5, VKORC1L1, FOXP1, SMARCA2, ZC3HC1, FLNA, RELN, RNASE12, GSPT1, NRF1, DOCK11, SENP7, AOPEP,
CCND3, RFX7, IARS1, PLEKHA5, MYO3B, STT3B, SOS2, BRAF, CRPPA, UBR5, STAT3, RNF169, SFXN5, SARS2, DNM2, NT5DC1, TMEM44, PPP2R2D, XRCC4, FLAD1, WASHC4, KPNA1, ATP6V0A1, RPL3, SLC31A1,
HNRNPU, DNMT1, CHD4, DIAPH3, PDE4A, SLC6A6, ACSM3, PTK2, MCM9, PLCD1, PRPF40A, YY1AP1, SUCLG2, ZNF804A, ENOSF1, CERS6, CCDC137, ZFPM2, UCK2, AFF1, SLC1A5, ABHD3, MAP2K1, AARS1, SCAP,
BLTP3A, SNX2, TIMP1, YLPM1, TANC2, PNPT1, NVL, RETREG3, HSPA4, TNFAIP8, ANK1, EIF2AK4, CSNK2A2, CDCP1, ACTN4, SNX9, TNIK, NEBL, GYPC, CLASP1, MAP7, FAF2, PTPRC, SEMA3A, CUTA,
NFIA, TESK2, GANAB, LYRM4, SZRD1, PPP1R10, MAP4K3, SLC9A1, MKNK2, PDIA4, SUSD6, STAT5B, ZC3H7B, FOXN2, NF1, CARD8, MED12, EIF2B3, TMEM181, DOCK8, MARK3, RIOK3, NALF1, NUP214, ATP6V0A2,
UBE2L3, FLNB, ST8SIA6, SASH1, TMEM184B, UBR4, TEC, UBA2, EP400, RBFOX2, TCF3, TUG1, CHD9, LIN9, BMP2K, PTPRA, HBS1L, DGLUCY, SIPA1L3, RUSF1, NCAM2, SLC33A1, DENND4A, TYK2, NFAT5,
FNDC3A, ACSS2, NOL10, MGA, GEN1, IFRD1, SLMAP, IFT74, STRIP2, KLHL23, TBL1X, GALNT11, NCOA3, DYNC1LI1, NEDD4L, FXR1, HP1BP3, ZYG11A, EZH2, CTBP2, VPS45, ZNF146, XRN2, ATP2A2, NBEAL1,
PITPNA, SDAD1, BMPR2, PSMA5, SSX2IP, ZNF644, PRRC2B, NFYC, LUZP1, URI1, ZNF398, METTL2B, TMEM168, NR6A1, MCPH1, UBAC1, SAFB, SNX25, NR2C1, PPIP5K2, CLIP1, PLEKHM2, PTPN2, GFOD2, FBXO34,
GTF2F2, PHF20, CTNNB1, ARK2N, RPS15, POLR3A, SLC10A7, BLTP2, SLC39A11, METTL8, MPC1, NAT10, ATG12, USP3, SLC9A7, CALM1, SH2B3, C2orf42, ADD3, FZR1, ANKRD13C, SCARB2, PARD3B, ZNF207, GPATCH4,
BLTP1, JMJD1C, CEP85, CREB3L2, ENOX2, CSNK1G1, ABI1, PDLIM5, SIK3, UIMC1, KRIT1, ZFYVE9, HNRNPM, FOXK1, ZNF175, AFG2A, HS2ST1, APLF, FBXO11, MYEOV, DBF4B, UBE2Z, AFTPH, NACC2, PPM1F,
TFCP2, PCNP, MKLN1, COQ4, VPS13D, DGKZ, GNL1, ITFG2, MTOR, CCDC12, RUSC2, RC3H1, TRIM56, NCOR1, SNX6, SCG3, DDOST, ASXL2, NAA25, TET3, ARID4B, CAPRIN1, MRPL20, UBE2I, BUB1,
FAM178B, VCP, ZNF395, PWWP2A, RB1CC1, MIPOL1, XPOT, CEP57, FBXO17, NCOA7, CELF2, TPI1, ACBD6, TMEM131L, PELI1, NDC80, AP3D1, RAD23A, LDLRAD3, CNOT6L, ZNF106, ZNF611, WARS1, VEGFB, PJA2,
PPP1CB, IBTK, ELF2, ENSA, ATXN10, ZNF281, SINHCAF, NUDCD3, ZNF148, AGO1, TMEM43, USP32, PKP4, ANXA7, NACC1, CCSER1, AKAP8, KIFC1, PDS5A, XRCC5, UBE2J2, CHD7, FAM193A, NPRL3, PGLS
